Set: BRD-K94012289_OSI-027_HEPG2_24_h_10_um
Species: Homo sapiens
Database: Harmonizome dataset LINCS L1000 CMAP Signatures of Differentially Expressed Genes for Small Molecules
Set type: small molecule perturbation
Association: gene-small molecule associations by differential expression of gene following small molecule perturbation
Measurement: gene expression by L1000 assay

Increased expression (62):
- 1060P11.3
- ABCC3 (ATP binding cassette subfamily C member 3)
- ANK3 (ankyrin 3)
- AOX1 (aldehyde oxidase 1)
- BBX (BBX high mobility group box domain containing)
- BHLHE41 (basic helix-loop-helix family member e41)
- CCN2 (cellular communication network factor 2)
- CD14 (CD14 molecule)
- CD55 (CD55 molecule (Cromer blood group))
- CHGB (chromogranin B)
- CP (ceruloplasmin)
- CRISP3 (cysteine rich secretory protein 3)
- CST1 (cystatin SN)
- CXCL8 (C-X-C motif chemokine ligand 8)
- CXCR4 (C-X-C motif chemokine receptor 4)
- DAB2 (DAB adaptor protein 2)
- DDX3Y (DEAD-box helicase 3 Y-linked)
- DKK1 (dickkopf Wnt signaling pathway inhibitor 1)
- DST (dystonin)
- DUSP5 (dual specificity phosphatase 5)
- DUSP6 (dual specificity phosphatase 6)
- EGR3 (early growth response 3)
- ERBB3 (erb-b2 receptor tyrosine kinase 3)
- F5 (coagulation factor V)
- FNDC3B (fibronectin type III domain containing 3B)
- FOXJ3 (forkhead box J3)
- FOXO4 (forkhead box O4)
- GOLGA8A (golgin A8 family member A)
- IGFBP1 (insulin like growth factor binding protein 1)
- ITGB5 (integrin subunit beta 5)
- KDM5D (lysine demethylase 5D)
- KLF9 (KLF transcription factor 9)
- LRRFIP1 (LRR binding FLII interacting protein 1)
- MAF (MAF bZIP transcription factor)
- MAFF (MAF bZIP transcription factor F)
- MAN2A1 (mannosidase alpha class 2A member 1)
- MARCKS (myristoylated alanine rich protein kinase C substrate)
- MAST4 (microtubule associated serine/threonine kinase family member 4)
- MGLL (monoglyceride lipase)
- MTMR11 (myotubularin related protein 11)
- MTSS1 (MTSS I-BAR domain containing 1)
- MVP (major vault protein)
- NOS3 (nitric oxide synthase 3)
- NPC1 (NPC intracellular cholesterol transporter 1)
- NPDC1 (neural proliferation, differentiation and control 1)
- NR1D2 (nuclear receptor subfamily 1 group D member 2)
- PCK1 (phosphoenolpyruvate carboxykinase 1)
- PHACTR2 (phosphatase and actin regulator 2)
- RBP4 (retinol binding protein 4)
- SEMA6A (semaphorin 6A)
- SLC4A4 (solute carrier family 4 member 4)
- SLC67A1 (solute carrier family 67 member 1)
- SOX9 (SRY-box transcription factor 9)
- SPTBN1 (spectrin beta, non-erythrocytic 1)
- SYNJ2 (synaptojanin 2)
- TFPI (tissue factor pathway inhibitor)
- TGFBR3 (transforming growth factor beta receptor 3)
- THBS1 (thrombospondin 1)
- TM4SF1 (transmembrane 4 L six family member 1)
- TM4SF4 (transmembrane 4 L six family member 4)
- TMC5 (transmembrane channel like 5)
- TRIM44 (TRIM family member 44)

Decreased expression (87):
ADI1, ANXA2, AURKA, BIRC5, CAV1, CCNA2, CCNF, CD24, CDC25A, CDC6, CDH1, CDK1, CDKN3, CENPA, CENPU, CEP55, CHEK2, CKS2, COL1A2, CPA3, CSTA, CXCL10, CXCL9, CYCS, DBF4,
DCK, DDIT4, EREG, ESR1, EXOSC4, EZH2, FANCG, FEN1, GALNT3, GINS1, GINS2, H2AX, HAT1, HILPDA, HLA-DQA1, HLA-DQB1, HMGB2, ID1, ID3, INPP4B, ITGAE, JCHAIN, KIF18B, KIF20A, KIF4A,
KRT13, LMNB1, LRRC17, LUM, MAD2L1, MDK, MELK, MKI67, MYBL2, NDUFB6, NEK2, NUSAP1, OIP5, PBK, PCLAF, PHGDH, POLE2, PPP1R3C, PRC1, PTTG1, RACGAP1, RFC3, RRM2, SLN, SLPI,
SPC25, TK1, TMEM14A, TMEM158, TOP2A, TRIM2, TSPAN13, UBE2C, UCHL1, XIST, YKT6, ZWINT
